Gene list: GSE153871 5 V 2 CYTARABINE HUMAN
Species: Homo sapiens
Database: Enrichr library RummaGEO DrugPerturbations 2025
Study: GSE153871
Set type: genes differentially expressed after treatment with a drug or compound
Resource: https://rummageo.com/

Up-regulated or higher (501):
SLC39A8, INSR, CSRP2, CHRNA3, NTSR1, PRPS2, PDGFRB, CHEK2, POGLUT2, SEMA3G, OSCAR, PLPP2, SLC18A2, ANKRD1, MOB3B, AK3, TMEM106C, CDA, PCOLCE, PLIN4, PDE5A, DOK1, LRIG1, MAPK9, IL11,
ATP11A, DSN1, STBD1, PMP22, MARCO, PLEKHA2, KRT8, ZNF469, KIF21B, NLRP5, PIK3AP1, UBA7, ADD3, ALDH1L2, MYLK, IFNAR2, RNF103, GPR20, CEP120, ACSS2, C6orf132, APOBEC3C, GPRC5A, VAMP8, VWA5B2,
FKBP9, NCAM2, CLSTN3, DNMT3A, GCH1, NUPR1, KAT2B, DPYSL3, VAMP5, KIF5C, PARP10, ABCB9, TSLIG2, P4HA2, EML6, SLC14A1, EHBP1L1, MOV10, PLIN2, COL4A2, SDCBP, JPH1, COL4A4, RIMS3, FLG,
SCEL, F2RL2, CDO1, FSTL1, RAB23, S1PR3, CTPS2, DNASE2, FUT1, NES, IL1A, RTTN, MTCL3, FAM111A, AIF1L, DHFR, P3H2, SSBP2, SLC16A12, ABHD15, NAB1, TCEAL2, RINL, CCSAP, COL16A1,
ZFHX4, CBX7, RRM2, KANK2, STOM, CORIN, OAS3, SPNS1, AFF3, NDFIP2, AIG1, IRF8, NOL4L, FGFR1, LRATD2, ALOX5, NECTIN4, CYTH1, SLC26A2, DGKA, PLEKHA4, FAM171B, CDIP1, SLC16A3, MATK,
RAC2, PRUNE2, ZDBF2, RTL5, HACE1, LURAP1L, CDK18, TBC1D8B, GPR137C, SAMHD1, PDCD1, SH3BGRL2, LYPD6, CPM, ADCY6, GP6, RAP1GAP, MISP, SHMT1, KSR1, CD47, TCL1B, PI4K2B, DCPH1, LMTK1,
ITGA7, CSTA, RDH10, FKBP14, MTCL2, LGR4, IFNLR1, APOL1, MYRF, PACS1, CRYBG2, PPIC, TNFSF12, KLHL42, NMRK2, OR51B5, FUCA1, C1QTNF6, SLAMF9, MINDY2, DNMT3B, PPFIA3, ACSS3, RAB15, PGCKA1,
C7orf57, DFFA, MYO3A, FBN1, COL17A1, PRKAA2, SMARCA1, NHSL2, CCDC136, MCAM, PTK7, MYO18B, MMP1, ARHGEF19, CCDC28B, ITPR3, PCYOX1, NTN4, GCC2, TCP11L1, ABCA4, FCHO1, DSC3, RBM24, UNC13D,
CHSY3, SANBR, MARCHF3, BRWD3, SEL1L3, MIMS2, PTGFRN, SLC25A29, DOK4, HEPHL1, TNFRSF14, TUB, HECA, ARAP1, LGALS7B, BRCA2, SNX14, AMPH, ARMCX2, SPOCK1, KCNH2, THRB, ZNF114, BRI3BP, SLC27A2,
DNAAF11, DCLK3, CEBPZOS, NEMP1, TUBA4A, LOC102724560, THY1, ALDH4A1, RB1, EPAS1, MOSPD1, DNAJC6, TTBK2, SLC48A1, TCEAL9, TEX9, CELSR2, GULP1, RAB3B, GFPT1, STAT5A, VASH2, ILDR2, COL4A1, SEPTIN4,
LTF, SAMD5, SYTL1, GAB2, NUP62CL, ATOSB, BEX4, CA12, CHML, PRKG1, LMTK3, IL24, GREB1, CTHRC1, FBXO44, NUP210, TEP1, TUBB2B, ELOVL7, SUGCT, LCA5, LGALS3BP, FOLH1, ENO3, PITPNC1,
CASP8AP2, APOL6, RAB27B, DZIP1, ROS1, ARID3A, C1S, NTN1, CDC50A, MORC4, HCLS1, MFSD6, TNRC18, CDON, PARP14, DNAH10, ZFYVE1, SDC1, SEPTIN6, SLC1A4, COL4A5, JAG2, RYR1, CNTNAP1, SAMD12,
TUBA3C, CEP131, SLC5A3, LTBP1, FAM20C, STXBP2, RAB38, TGFA, BTBD17, TRPV4, PYGL, CD109, GPRC5C, GREB1L, KCNC4, METAP1, RENBP, SLC12A6, MYCT1, SNX33, POLD3, EBI3, RNF213, EFNB1, GALNT5,
PPP1R1B, NOTCH1, DMXL2, WIPF1, ZFP82, HEATR5B, PNMA2, CDR2L, CELSR3, ADAM12, LRRCC1, PPP1R16B, MYO6, GSTM3, HLA-DOB, TMEM236, CAMK1, CASP10, CERS6, SRGAP2, B3GNT5, ATAD2, TMEM47, TSPAN33, IGSF3,
PID1, DHRS13, FCGRT, FGF21, FST, SV2A, MAP7, USP33, MGAT4A, IZUMO1R, NCAM1, DENND2C, CCND3, NEDD9, F8, CRTAC1, TMEM41B, ZFHX2, IL34, NCAPG, ANKRD6, TBC1D2, TTC39A, C1QTNF2, PML,
HS1BP3, PLEKHA7, EPS8, SELENON, LIMCH1, STK17A, NDRG2, PXMP4, ENO2, ZNF260, EPS8L2, SMARCC2, CDPF1, COL11A1, TP53INP1, EIF2AK2, AEBP1, ERAP1, SNTB2, PSTPIP2, CDH24, PPP2R5B, CSPG4, PPDPFL, NBPF1,
IGDCC4, CYRIA, TLX2, CRABP2, EMID1, GFPT2, CARD11, TM7SF3, NPRL2, LAMA1, LRRC37A2, SLC9A5, PEAR1, NBEAL1, SH3TC1, CPLANE1, ERBB3, TRIM62, PAPSS2, VWA3B, PFKFB4, NCF2, ERFE, RCAN3, KCNK6,
KCTD12, UBE2QL1, RPS6KA1, BIVM, TMPRSS3, CCN6, ZBTB46, BTN2A2, CMBL, CTNNBIP1, ADAMTS12, SLC25A42, GDF15, IL2RB, RRAD, ARL5B, RNFT1, GALNT14, ARG2, MBNL2, DMBT1, RAB9B, GAREM2, HLA-DMB, MYORG,
FZD4, TSPAN10, MELTF, KITLG, PGF, ARSI, CASTOR2, BMAL1, BTG3, RPS6KA6, NYNRIN, SEPTIN8, MCF2L, INPP5D, CAMK1D, PTGFR, DSE, COL12A1, ABLIM3, HOOK2, SIM1, SHH, ABCB10, ANKRD9, PLEKHA6,
LRRC15, ACTBL2, ASF1B, ALDH7A1, HIP1, MMP14, RRM2B, AGAP2, INPPL1, SH3BP2, NNT, OSTM1, PTPRU, ECE1, KCTD7, ARC, PHOSPHO1, SLC7A8, BBS2, CAMK4, LRRC49, NUSAP1, FDXR, SIRT2, SULF2,
CGNL1

Down-regulated or lower (926):
AAMP AAR2 AASDHPPT ABCF1 ABL1 ACTG1 ACTL6A ACTN1 ACTR5 ACY1 ADAR ADISSP ADRM1 ADSL AIFM2 AIMP2 AKT1S1 ALDH18A1 ALG2 ALG3 ALYREF AMPD2 ANAPC15 ANAPC16 ANKLE2
ANP32B ANXA3 ANXA7 AP1M2 AP5S1 APEX1 API5 APMAP APRT AREL1 ARF1 ARF3 ARFGAP2 ARHGAP29 ARHGDIA ARMC6 ARMC8 ARPC4-TTLL3 ATF4 ATP5F1A ATP5F1B ATP5F1C ATP5MC2 ATXN7L3 AVEN
B4GALT2 B4GALT3 BACC1 BANF1 BCAP31 BCAR1 BCAR3 BCCIP BCLAF1 BICD1 BMS1 BOP1 BRD1 BRD2 BRD4 BRIX1 BYSL C11orf24 C11orf58 C1QBP C2orf78 C8orf33 CAMKK1 CAMSAP2 CAPN15
CARD16 CASC3 CBFB CBX1 CBX3 CCAR1 CCDC107 CCDC12 CCDC124 CCDC25 CCDC71 CCDC80 CCDC85C CCDC86 CCN2 CCNJL CCNK CCNQ CCT2 CCT3 CCT5 CCT6A CD59 CDC26 CDC42EP1
CDK4 CDK5RAP1 CDK9 CDV3 CENPB CENPN CERS2 CHCHD4 CHD4 CHRAC1 CHSY1 CHTOP CIAPIN1 CILK1 CLIC1 CLN6 CLPTM1L CLTA CLUH CMSS1 CMTM3 CNBP CNDP2 CNN3 CNOT7
COA4 COASY COPS2 COTL1 COX16 COX17 COX20 CPSF6 CRCP CS CSDE1 CSNK2B CT45A1 CTBP1 CTCF CTCFL CTDNEP1 CTDP1 CTIF CTNND1 CTSC CTU2 CYCS CYFIP1 CYP26C1
CYP51A1 CYRIB DARS1 DAZAP2 DBF4 DCAF1 DCAF13 DCAF4 DCBLD1 DCBLD2 DCTN6 DCUN1D1 DCUN1D5 DDB1 DDX18 DDX24 DDX39A DDX3X DDX41 DDX47 DDX49 DDX51 DDX54 DEXI DGKZ
DHX15 DHX34 DHX38 DHX9 DICER1 DKC1 DLGAP3 DNAJA1 DNAJB12 DNAJB6 DNAJC11 DNAJC13 DNAJC5 DNAJC7 DNAJC9 DNLZ DOCK2 DOLK DPEP3 DPM2 DPP3 DUS3L DUSP12 DYNC1LI1 E2F4
EARS2 EBNA1BP2 ECPAS EDN1 EEF1AKMT4 EEF2KMT EFHD2 EFTUD2 EID1 EIF1 EIF2A EIF2B2 EIF2B5 EIF3B EIF3D EIF4A1 EIF4A3 EIF4G1 EIF5AL1 EIF6 ELAC2 ELAVL1 ELOA ELOVL1 ELP3
EMC4 EMC7 EMG1 ENO1 ENSA ENY2 EP300 ERBIN ERCC6L2 ERI3 ERP44 ERVK3-1 ETF1 ETS1 ETV4 EWSR1 EXOSC7 EXTL3 EYA3 EZR FABP5 FAF2 FAM120A FARSA FARSB
FBXL14 FCF1 FDFT1 FERMT2 FIS1 FJX1 FKBP1A FOXE1 FOXJ3 FRMD5 FRMD6 FTH1 FTSJ1 FUBP3 FURIN G3BP1 G6PC3 GAB4 GABPB1 GADD45GIP1 GAGE12C GAGE12D GAGE12E GAPDH GATAD2A
GCFC2 GCSH GDI2 GFUS GHITM GLRX5 GNB1 GNL3 GOLGA4 GOSR1 GRK6 GRPEL1 GRWD1 GSPT1 GTF2IRD2B GTPBP6 H1-2 H2AC19 H2AC6 H2BC11 H2BC12 H2BC21 H2BC5 H3-3B H4C15
HADHB HAX1 HCFC1 HDDC2 HDGF HDHD2 HGH1 HIRA HM13 HMGA2 HMGB1 HMGCR HMGN2 HNRNPA1 HNRNPA2B1 HNRNPAB HNRNPC HNRNPD HNRNPF HNRNPH3 HNRNPK HNRNPL HNRNPM HNRNPR HNRNPU
HPS4 HRNR HSBP1 HSD17B10 HSF1 HSP90AB1 HSPA14 HSPBP1 HSPE1 IARS1 IFRD2 IGF2BP2 ILF2 ILF3 IMP4 IMPDH2 INTS13 INTS14 INTS9 IP6K1 IPO4 IRAK1 IREB2 ISG20L2 IST1
ITPK1 ITPR2 JADE1 JTB KARS1 KAT5 KCNH8 KDM2A KDM5C KIF18A KIF5B KIRREL1 KLF6 KPNA1 KPNA2 KPNA4 KPNB1 KRT7 KXD1 LAMTOR1 LANCL2 LARP4B LATS1 LDHA LDHB
LDLR LDLRAD3 LETM1 LLPH LMNA LOC112694756 LRIG3 LSG1 LSM6 LYPLA1 LYRM4 M6PR MAEA MAGEA4 MAGEA6 MAGI1 MAGOHB MALT1 MANBAL MAP2K3 MAPK6 MAPRE1 MBNL1 MCM5 MCM7
MCRIP1 MCRS1 MDC1 MDH2 MECP2 MED19 MEMO1 METAP1 MFN2 MICOS13 MIX23 MLST8 MLXIP MLXIPL MOGAT1 MOGAT2 MORC2 MORF4L1 MPHOSPH10 MRFAP1 MRPL1 MRPL11 MRPL12 MRPL15 MRPL16
MRPL20 MRPL24 MRPL4 MRPL43 MRPL47 MRPL51 MRPL9 MRPS17 MRPS18B MRPS2 MRPS22 MRPS23 MRPS34 MRPS35 MRPS7 MRTO4 MSANTD3 MSTO1 MT1X MTCH1 MTFP1 MTG2 MTHFD1L MTHFD2L MUS81
MYBBP1A MYC MYCBP MYH9 NAA15 NAA25 NACC1 NAT10 NCLN NDST1 NDUFB9 NEDD4 NEDD4L NEIL2 NELFCD NETO1 NF2 NFE2L1 NFYA NGDN NGRN NHP2 NIP7 NLN NME1
NMT1 NOB1 NOC2L NOC4L NOG NOL10 NOL12 NOP16 NOP2 NOP56 NOP58 NPM1 NPM3 NQO1 NR2F2 NSD2 NSFL1C NTMT1 NUCKS1 NUDT21 NUP205 NUP50 NUP93 NUS1 NUTF2
OARD1 OGA OTUD4 PA2G4 PABPC1 PABPC4 PAF1 PAK1IP1 PANX1 PARK7 PARL PBRM1 PCBP1 PDCD2 PDE12 PDHB PDLIM7 PELP1 PES1 PEX5 PFAS PFDN1 PFDN2 PFDN6 PFN1
PGAM4 PGK1 PHB1 PHB2 PHF5A PHLDB2 PHRF1 PIGY PITPNB PKM PKN2 PLAU PLK1 PMM2 PNMA1 PODXL POFUT1 POFUT2 POLDIP3 POLE3 POLGARF POLR1G POLR2B POLR2H POLR3D
POLR3E POLR3H PPAN-P2RY11 PPIA PPIF PPIH PPIL1 PPM1A PPP1CC PPP1R11 PPP2CA PPP2R2A PPP4R1 PPP4R3A PPRC1 PQBP1 PRC1 PRCC PRDX1 PRDX3 PRKACB PRMT1 PRNP PRPF19 PRPF4
PRPF40A PRRC2A PSMA3 PSMA4 PSMA7 PSMB1 PSMB2 PSMB3 PSMB5 PSMB6 PSMB7 PSMC1 PSMC2 PSMC3 PSMC4 PSMC5 PSMC6 PSMD11 PSMD12 PSMD13 PSMD14 PSMD2 PSMD3 PSMD4 PSMD6
PSMD7 PSMF1 PTBP1 PTCHD4 PTDSS1 PTGES2 PTPN2 PTPRA PTX3 PUF60 PURB PUS1 PUS7 PWP1 PWP2 PYCR3 PYDC1 PYURF QRICH1 RAB18 RAB1B RAB34 RAB8A RAD23A RAD23B
RAN RANBP1 RASSF1 RAVER1 RBM10 RBM12 RBM14-RBM4 RBM17 RBM3 RBM6 RBM8A RCC1 RELB REXO1 RFFL RFT1 RHOA RIC8A RIOX1 RIOX2 RITA1 RNASE1 RNASE3 RNASE7 RNASEH1
RNF138 RNF4 RNF40 RNF7 RPF1 RPIA RPL7L1 RPP30 RPP38 RPRD1A RPS19BP1 RPS6KA4 RPUSD1 RRP12 RRP1B RRP36 RRP7A RRP9 RRS1 RUMY4 RUNX1 RUVBL1 RUVBL2 RXRB SACM1L
SAFB2 SART1 SCD SCFD2 SCO2 SEC13 SEC23IP SECISBP2 SEH1L SELENOH SEPHS1 SEPTIN7 SERBP1 SERPINE1 SET SETD2 SF1 SF3B2 SF3B3 SF3B4 SFPQ SFXN4 SGTA SH3BGRL3 SHC1
SHISA5 SHLD2 SINHCAF SLC13A3 SLC1A5 SLC20A2 SLC25A13 SLC25A21 SLC35A4 SLC35F2 SLC35H1 SLC71A1 SLC7A2 SLC7A5 SLC7A6 SLC7A6OS SLC9B2 SLMAP SLX9 SMARCA5 SMARCB1 SMC3 SMG5 SMIM10L1 SMIM15
SMURF2 SMYD5 SNRNP70 SNRPA1 SNRPB2 SNRPC SNRPD2 SNU13 SNUPN SNX15 SON SOWAHC SPCS1 SPINDOC SPPL2A SPTLC1 SRF SRFBP1 SRMS SRP68 SRRT SRSF3 SRSF9 SSB SSBP1
SSNA1 SSRP1 ST6GALNAC5 STARD7 STK40 SUV39H1 SYDE1 SYMPK SYNCRIP TADA3 TAF1D TAF6L TAGLN TAGLN2 TARBP2 TARS1 TASOR2 TATDN1 TATDN2 TBL3 TCERG1 TCTA TEAD4 TFAM TFB2M
TFCP2 TGM2 THAP12 THBS1 THOC5 THOC6 THOC7 THRAP3 TIMM10 TIMM13 TIMM23 TIMM9 TIPRL TKT TM9SF4 TMEM11 TMEM126A TMEM147 TMEM168 TMEM208 TMEM231 TMEM254 TMEM39B TMEM43 TMEM87A
TMX2 TNNC1 TNPO3 TOMM20 TOMM22 TOMM40 TOMM5 TOMM6 TOMM70 TOP1MT TOR1A TPI1 TPM1 TPM2 TPM3 TPM4 TRA2B TRABD TRAP1 TRAPPC2L TRIM28 TRIM44 TRMT112 TRMT61A TSLIG3B
TSR3 TTC4 TUBA1B TUBA1C TUBB6 TUFT1 TXN2 TXNDC12 TXNRD2 U2AF1 U2AF2 UAP1 UBAP2L UBE2D3 UBE2D4 UBE2E2 UBE2E3 UBE2L3 UBE2N UBE2V1 UBE2Z UBIAD1 UBP1 UBQLN1 UCK2
UNG UPF2 UQCC2 UQCC3 UQCR10 USP21 USP24 USP32 USP38 USP5 USP7 UTP11 UTP14A UTP3 UTP4 UTP6 VAPA VARS1 VBP1 VCP VDAC1 VDAC2 VGF VIM VOPP1
VPS25 VPS4A VPS72 VTI1B WAPL WDR1 WDR18 WDR3 WDR43 WDR45B WDR46 WDR6 WDR74 WDR81 WDR82 WTAP XPO1 XRCC6 YARS2 YBX3 YDJC YJU2 YME1L1 YWHAE YWHAG
YWHAQ YWHAZ YY1AP1 ZBTB11 ZBTB38 ZBTB47 ZC3H18 ZC3H3 ZC3HC1 ZCRB1 ZDHHC5 ZFAND5 ZFP36L1 ZFP36L2 ZFP91 ZFR ZNF197 ZNF532 ZNF598 ZNF639 ZNF787 ZNG1B ZNHIT2 ZNRD2 ZYX
ZZZ3
